Organism: Mus musculus
Source: Enrichr library HDSigDB Mouse 2021
Set type: gene signatures collected for Huntington's disease research
Resource: https://www.hdinhd.org/

Genes (119):
S100a4, Trnp1, Crybb1, Atp6ap1l, Gldn, Pcdhac1, Wdr72, Ccm2l, Alpi, Loxl1, C1ql2, Atp1b2, Hif3a, Aif1, Nme8, Utf1, Jph4, Kif3b, Ces4a, Cxcl3, C1rl, Dusp15, Tmem190, Cep85l, Bnc2,
Pcdhgb7, Ret, Elmo1, Flvcr2, Faf2, Gstm2, Gstm7, Sft2d3, Abca1, Pcdh11x, Galt, Gpr141, Nat8l, Klk11, Stra6, Otog, Cox6b2, Chst12, Nfkb2, Tesc, H3c6, Bmp1, Tpx2, Fam124a, Col6a1,
Faap20, Gcnt1, Magea6, Plxdc1, Nol4l, Lynx1, Cryba4, Flrt1, Guca1a, Pcdha5, Klf4, Hapln4, Hck, Pofut1, Mn1, Rimbp3, Hgsnat, Kndc1, Grpr, Maea, Otx1, Nefl, Atp11a, Sfrp1, Zdhhc11,
Rps23, Plagl2, Trim38, Cacng8, Sncg, Prrt3, Nkx6-2, Pcdha3, Gamt, Sdk2, S100a3, Shisa3, Macroh2a2, Pcdhga10, Emp1, Rnf2, Cxcl12, Ltbp2, Pcdhga2, Capn2, Pcdhgb1, Neil1, Tbx1, Prkcz, Txnip,
Bbs9, Sesn3, Tm9sf4, Tspyl2, Myoz1, Samhd1, Gabrg2, Asxl1, Pdrg1, Cel, Tbx15, Ccdc177, Pycard, Opcml, Arrdc4, Sema6d, Tmsb15a, Pcdhb17, Ecel1

Gene set: Genes Up-Regulated In Expression In Genetically Corrected HD iPSCs Vs Precursor Cells GSE37547
Study: GSE37547
